Organism: Homo sapiens
Source: KnockTF
Method: differential expression after knockdown or knockout of a transcription factor or cofactor; direction is not given

Most changed genes, in the source's order (500):
SDC1 NUP58 ZNF652 NPY1R FRAT2 SKP2 PERP NDUFB2 ZNF91 MT1M RCOR1 IL24 TGFBR3 CCN3 TTBK2 PLEKHA2 GCA COL10A1 SREK1IP1 TANC2 SFRP1 LPCAT1 SCYL2 MEX3D RAP2C
CCDC102B IFI27 CAVIN2 EXD2 CCK CCL1 DCAF16 RAB5B CST6 FAM106A ANKRD11 ARPC4 ALDH8A1 KDSR TM7SF3 LRRC32 DHCR24 PLPP3 EEA1 MYO16 GATC F2RL1 RASA1 KLF5 TM7SF2
CERK ACP5 DLEU2 GALNT1 BBX MT1H GNMT MYO1D HMBOX1 NACC2 WASL TFAM LSR MT1X LTF KLF11 CCNK SLC46A3 KCTD5 CCN5 TRIM58 MT1F MED8 CERT1 ARHGAP19
DNMT3A CYP27B1 PTGS1 IGFBP1 STK4 SLC25A44 INHBE PLPPR4 FGF7 TENT5A MMP11 PELI2 RSRC1 DIRAS2 ZMAT3 SINHCAF MMP3 MX1 PHEX MED1 CCDC88A SYNPO NAA15 L2HGDH ABCG1
NRXN3 CDCP1 DCP2 SLIT2 H2BC11 CYP1B1 FRK MLN MYLIP SPMAP2 SERPINB7 ATXN7L3B MT1E SPACA9 SLC16A6 SMC3 ANOS1 BNC2 FABP3 LMO4 TAF13 MT1G TCTN3 H4C4 ACP3
CCNL2 ASPN RPRD1A ASRGL1 LIFR SRD5A1 ITGBL1 ICAM4 FAM153A CLCN5 SLN MLC1 MEGF8 TPST2 SLC28A1 STAT3 UBE2B MGAT4B PRPF40A PRL MTUS2 PROM1 ADGRB2 TOP1 CXCL1
B4GALNT1 EVI2B GABRG2 MT2A TENT5C CCNJ ERC1 ACSL5 PLA2G2D FAM163A CUEDC1 FKRP NEFM SLCO2A1 CACNA1E PLAU POLR1F CBX4 PSG4 AKAP13 IRF8 ZNF286A PCBD1 GINS4 UGCG
ENC1 CLN8 ST7L RCVRN SLC2A6 GPR45 GALNT14 USP13 ACBD3 TPD52 STX3 HRH2 SECISBP2 FGD2 ELAVL4 NLGN1 S100PBP WARS1 SLC2A3 MATN3 ADSL ESF1 ALDH1A3 CCR1 BDKRB2
TRPA1 SLC4A8 AREG POLH PSG5 YIPF5 CCR10 HPSE GASK1B NFIL3 NOC4L PDE5A HOXC6 MMP10 UBASH3A NFIC ABCB4 TULP4 HOXA7 NKAIN1 FCGBP FCF1 PDZK1IP1 CFHR2 BEND5
OR7E24 SPTBN2 SPARCL1 LONP1 HK2 PGK2 DLEU2L DPP4 PLA2G4A IFI6 ATP6V1A MLPH CHI3L1 PLA2G4C NFIX ZMYM5 MT3 TNFRSF11B CASS4 FOXE3 ADCY8 CCR3 DNAL4 GPA33 RASSF2
AASS CHML FRMPD4 CCN2 SLC44A1 RDX ZNF468 IL6 MGAM SLC7A5 HCP5 PSG7 HAUS6 H4C1 MRPL41 S1PR2 PSG6 CCL11 RNF170 RHOB IL7R CCDC6 NUCKS1 PDZD2 SERPINI1
DPYD ATP1B1 GPR15 PSPN C1orf54 FHIT OR7C1 RCAN2 MYO19 PENK ARNT CACNA1B PSG1 RLN2 SNTG1 RGR CDC6 ENTPD3 ITFG2 OAS3 DSCAM DUSP4 TPSG1 PEPD CDT1
CXCL6 ZNF783 CDH15 PLEKHA1 ALOX15B UNC119 LYRM2 TCF7L1 ITIH5 SULT1B1 CRISP3 GAL3ST1 JCHAIN ASS1 PALB2 GTSE1 RUNX1T1 IDO1 LRRC17 DMAC2L PPIG TPM4 IGFBP4 NTNG1 CHD4
SLC2A9 HMGN5 SLC39A2 NELL1 CCL20 SCAI DPF3 KLHDC8A ABCA8 CMAS SEC14L1 ATF3 PANK3 ADRB2 XAF1 TSPAN5 NPVF PCYOX1 TSPAN1 SNX10 CDH20 ARHGEF16 SH3PXD2A RAG1 NLGN3
POLM ATP8B1 DPY19L1 TIPARP CPPED1 ADD3 ELL3 MCPH1 TSC22D4 RAP1GAP2 DHX58 OXSR1 ECM2 HOXD10 SLC29A2 SLC16A4 KRT3 CHI3L2 EHBP1 CBARP PHACTR2 STAB2 GABRA4 SOX30 ZFR2
FKBP14 CPEB1 RPS6KA1 FAM169A DNAJB9 IL19 CDKN1C DDX6 HNRNPM AKR1C3 PGAP6 RPIA RNF144A CBLC PKD1L1-AS1 STK38L ARFGAP2 IFITM1 SLC2A1 SPAG16 DIRAS3 HSPB1 RNFT1 MYOZ1 DPEP1
AVPR1B SASH1 CPS1 DRAP1 RALBP1 CD48 SCAMP5 NFE2L3 EIF5A TBX19 LY96 BICD2 GATAD1 IL36R ESM1 MBP GPX7 ANGPT1 CDKN3 TEC HPCAL1 RAC3 PADI2 USP49 NR1D2
ENPEP ZSCAN18 M6PR BTG4 OLFML1 SERPINB2 PYCR3 VAV2 ATOH1 ARHGAP10 LASP1 TYR COIL ARL8B PRSS21 SERPINE1 ZBTB44 VASH2 RPP25 EFNA1 EIF4G1 NPTX1 ARID3A SOCS7 BCLAF1
MAP3K6 C1orf159 PTGS2 BMP2 STMN1 CILK1 NINJ2 SELL TPD52L1 GPR52 PSMA2 IRS2 GRIP1 MANSC1 TRRAP MSRB2 SPIN1 NDUFA7 ASF1A SATB1 ADORA2B ETS1 RGS4 PLAAT4 ZNF749
ISG20 CCDC69 TFDP1 RORC PRMT8 AMMECR1 TNRC6B ATP6AP1 LAMP3 TMEM204 SPRY1 TFAP2C HERPUD1 SOX21 CDH18 FZD3 CHRNA5 RXRG P2RX2 SH2D2A MRPL42 FAF1 POU1F1 WFS1 CABYR

Perturbed factor: PGR (DataSet_01_188)
